Set: EPHA4 KNOCKOUT MOUSE GSE34430 SAMPLE 1988
Species: Mus musculus
Database: KEA3, kinase perturbations GEO library
Content: genes that change after a single kinase is perturbed (GEO study)

Genes (389):
Mb, Cbr3, ZNF665, Zfp639, HIST1H2BD, Slc66a3, Dbf4, Gal, OR11L1, Tssc4, Ccnb2, Npl, Nupr1, C15ORF48, Gabarapl2, Cer1, Tlr4, Socs3, Rpp38, Rab3il1, Nudt1, Ckap2, Ddx39a, Cysltr1, Itgb3bp,
Pole4, Higd1a, Ier3ip1, Mrpl27, Atp2a1, H6pd, Aldh3b1, Tmem123, Ptpn2, H3c8, Slc7a6os, Cetn2, Slc16a3, Gsr, Gpr84, Nol7, Ngf, Inhba, Cdca8, Rad51, Bak1, Msr1, Pfn3, Sprr1a, Vma22,
Bid, Lsm8, Gpr146, Dynlrb2, Ciao2b, Dab2, Il1a, Aif1, Lilrb4a, Mcm5, Tmem17, Rps27l, Cd244a, Otulinl, Mvp, Esd, Adm, Ccna2, Cxcl3, Atg10, OR10G4, Uhrf1, Rbm47, Siva1, Mrpl46,
Pdk4, Pgk2, MS4A6A, Kctd1, Rgs16, Gbp5, C11ORF68, Ptgs2, Ccn1, Ccr5, Aasdhppt, Slitrk6, Creg1, Acp1, Rrs1, Sting1, Or9i1, Ly96, Mcm6, Epha4, Or5c1, Gfpt2, Eif1ad, Cd5l, Tagln,
Pcdhga2, Dynlt2b, Ca3, Cd302, Paox, Blvrb, Has2, Icam1, Acta2, Rxylt1, Hal, Tcap, Adam19, Fut1, Six2, Tgm1, Sra1, Hoxc10, Cd93, Pycard, Usp1, Bst1, Gpatch8, Mrpl51, Spint1,
Hmox1, Stxbp3, Cd48, Gcnt2, Ankrd23, Nat8b-ps, Il11, Rpl14, Fabp3, Jtb, Or51a7, Ckap2l, Gimap1, Prnd, Rln1, Ppcs, Mrpl40, Rassf7, Med10, Pbk, Tinf2, Pilra, Ltb4r1, Pcolce2, Ifi30,
Stab1, Tfpi2, Fabp5, ZNF761, Taf1d, Il1b, Denr, Tifab, Ccr1, Gdf3, Kdelr3, Osmr, Sla, Mpst, Samd4b, Abi3, Noazfp, Gadd45b, Slc16a6, Actn1, C1galt1c1, Med29, Serpine1, Spsb3, Sgpp2,
Cks1b, Tspo, Pstpip1, Top2a, Tnfaip8l1, Dap, Dmac2l, Bub1, C1qbp, Lcp2, Exosc6, Klk9, Pter, UGT1A3, Birc5, Lmcd1, Slc11a1, Or5ap2, Clec4d, Socs4, Nol3, Fas, Gemin7, Des, Sord,
F13a1, Emp3, Rab32, S1pr3, Cd70, Vav1, Tnfrsf12a, Chchd4, Lcn2, S100a4, Sox18, Fermt3, Taf9, Imp3, Cnn2, Ch25h, Htra3, Tgm2, Ccr2, Endog, Ccl11, Tceal5, Fabp4, Il36g, Ostf1,
TSSK1B, Psme2, Dpm3, Arpc3, Zbed3, Pou3f4, Anxa10, Lsm12, S100a6, Grp, Lpo, Pf4, Oaz1, Bdkrb1, Steap4, C1qtnf7, Tnc, Tnni2, Crybb1, Htr2b, Exosc3, Pgap6, Tipin, Slc7a8, Gadd45a,
Sec24d, Armcx5, Cd300lf, Arg1, Tmem176a, Myc, Slc43a3, B3gnt3, Acta1, Saa1, Mrpl22, CCL13, Acer2, Kctd6, Cdkn3, Grwd1, Mmp13, Zfp354a, Acyp2, Pde6h, Sash3, Ythdf2, Tbxas1, B3gnt2, Ang,
Med30, Tnnc1, Nms, Clec4a2, Tlr6, Pon3, Spcs3, Larp4, Bhlhb9, Kifc1, Pim1, Trp53rkb, Eif4a3, Itgam, Trib1, Hfe, Stard6, Hspb3, Igfbp2, Mgst1, Aurka, Npy, Mki67, Tgfbi, Nudt18,
Anxa3, Med28, Bcl3, Arhgap30, Tnfrsf1a, Cetn3, Rbm7, C19ORF38, Timp1, Ap2m1, Rap1b, P2ry6, Lrrc42, Rrad, Clec4n, Slc39a14, Tnni1, Gcnt1, Rac2, Alox5ap, Ccnb1, Junb, Rplp0, Cdc20, Krcc1,
Nek2, Tomm6, Gstp1, Tacc3, Sgo2a, Plk1, Tbcc, Ca8, Mrps6, Arhgap27, Sbno2, Fam162a, Ndufb10, Pdcd6, Plaur, Cebpb, Spa17, Ptx3, Mylpf, Il4ra, Tnfrsf1b, Mmp19, Crh, Ticam2, Sgf29,
Mdfic, Gins1, Plk4, Alkbh2, Arhgap1, Il17ra, Hoxd10, Sdc1, Abcc3, Ckm, Riok2, Kctd5, Myf6, Igfbp4, Tcf19, Adam8, Ptgr1, Ptbp1, Pdcd10, Slamf7, C14ORF169, Sertad1, Csf2rb, Thbs1, Ncf4,
H1f2, Gadd45g, Or10a5, Wdr70, Tagln2, Btg3, Tnfaip2, Cdc42ep3, Timm8b, Cyp20a1, Zwilch, Xdh, Slc7a7, Alg5
